Rofecoxib-3 mg/kg in Corn Oil-Rat-Kidney-3d
Rattus norvegicus, Enrichr library DrugMatrix

Set type: genes differentially expressed in rat or human cells and tissues after a compound
Resource: https://ntp.niehs.nih.gov/drugmatrix/

Up-regulated or higher (304):
Capn15 RGD1564906 Dcn Myh9 Gda Sptlc1 Papss1 Slc4a4 Ugdh Itprid2 Slc12a2 Dab2ip Tpt1 Ccn2 Lcn2 Slc7a12 Id1 Anxa1 Nob1 Imp4 Golga7 Hmgn1 Fam91a1 Furin Trappc13
Ahcy Rps3a Agxt2 Mgst1 Bcas2 Cxcl1 Vegfa Ldhal1 F3 Sec31a Guk1 Picalm Tyrobp Mtmr11 C1qc Ldha Rtl8a Ywhah Tmed9 Inmt Psma6 Psmd3 Hrg Abt1 Wdr13
Dis3l Rab11a Cebpd HIAT1 Mrps7 Mrps25 Btg2 Stn1 Ube2z Kdelr1 Umod Adra1b Gstp1 Uba2 Eif4a1 Tspan3 Mapk6 Tprg1l Fgl2 Gpx3 Uqcrc2 Gk Skap2 Taldo1 Adss2
Klf4 Txnip Tmem176a Depp1 Ndufa10l1 Prodh1 Cxcl10 Txn1 Ppp1cb Lrp2 Rps20 Hmga2 Anp32e Eif5 Hadh Psme1 Rheb Rps11 Ankrd13c Dusp5 S100a4 Ndufs7 Hrk Xylb Manba
Fhl1 Rere Slc22a12 Churc1 Per1 Akr1b1 Jun Rraga St3gal6 Tmlhe Dsp Fam120a Vps51 Cpt1a Ddi2 Ptdss1 Sdcbp Cdv3l1 Atf3 Ucp1 Snx5 Derl1 Hspa8 Gpx2 Ankrd37
Chmp5 Ephx2 Pnpla2 Psmc1 Vmp1 Tob2 Agrn Herpud1 Atp6ap2 Stat3 Plat Cryab Kgd4 H1f0 Glul Plpbp Acta2 Gsta2 Ppp1r1b Pex5 Myh11 Usp2 Tmem252 Hopx Npm1
Cyp2e1 Nqo1 Rpl10 Cdhr5 Sik1 Srsf5 Uhrf2 Nr1h4 Usp5 Cyp1a1 Ivns1abp Gal Etnk1 Tpm2 Ibsp Tomm22 Mif Pgam1 Trak1 Kcna2 Rpl23 Isyna1 Mccc1 Macroh2a1 Fos
Osbpl9 Btf3 Spcs3 Zfp36 Abhd17c Sult1c2a Snrpel1 Psmc5 Ppp3r1 Cxcl11 Trim28 Uty Atp6v1h Use1 Shisa5 Serbp1 Gars1 Cdc42 Rgs2 Serping1 Wbp2 Nupr1 Rexo2 Tnc Zfand6
Plcg1 Clcnka Kmt2e Sult1a1 Lgals3 Pecr Adamts1 Med1 Ier2 Ube2b Tsc22d1 Odc1 Gclm Gstt3 Dnajb9 Fxyd2 Arf4 Cyb5a Rps15 Sec11a Gss Spp1 Cdh1 Nap1l4 Dync1i2
Srbd1 Popdc2 Psmb7 Mrps5 Lamtor2 Tnfrsf12a Cops9 Calm3 Msl2 Epcam Areg Nat8f3 Cib1 Cnppd1 Tmem50a Spp2 Pabir1 Cisd1 Rnps1 Ndel1 Cstb Akr7a3 Pbld1 Farsb Ggh
Slc25a25 Ammecr1l Acsl4 Psme2 Srxn1 Secisbp2l Slc25a33 Atp6v1a Ctsl Pmvk Mrfap1 Stt3b Zfp746 Mat2b Tsc22d4 Pyroxd2 Dnpep Minpp1 Tacr1 Gem C1qbp Afg3l2 Cd14 Trmt2a Lrpprc
Mrpl28 Banf1 Gadd45a Nfe2l2 Acaa2 Mfn2 Klf6 Hnrnpk Sod2 Cops4 Cp Zfp36l1 Pnrc1 Ptcd3 Rarres2 Ppfia4 Immt Cnn3 Glod5 Gstm1 Pck1 Septin4 Adora3 Rps8 C1qb
Arl8b Pan3 Ipo7 Irf2bpl

Down-regulated or lower (296):
Aadat Abhd14b Acadl Acadm Acads Acadvl Acox1 Acp6 Acsm2 Acss2 Acy1 Adi1 Adtrp Agtrap Aif1 Ak3 Aldh6a1 Amacr Anp32a Anpep Apoe Arf5 Arl6ip5 Arpc1a Aspa
Atp1b1 Atp1b3 Atp5f1a Atp5f1c Atp5f1d Atp5mc1 Atp5mc2 Atp5pb Atp5po Atp6v0e2 Atp6v1c1 Babam2 Bckdhb Bckdk Bgn Bola3 Bpnt1 Bri3 Bsg C18h18orf32 Calb1 Calml4 Camk2n1 Cand1 Canx
Cbs Cbx6 Cd63 Cd74 Ces1c Ces1e Chpt1 Cisd3 Cltrn Cmbl Commd6 Comt Coprs Cox14 Cox17 Cox19 Cox7b Crtap Crym Cryz Csad Csde1 Ctbp1 Cth Ctsc
Ctsd Cx3cl1 Cxcl12 Cxhxorf38 Cxxc5 Cycs Dcxr Defb1 Dexi Dio1 Dmac1 Dpp4 Dram2 Dstn Dus1l Dusp2 Echdc2 Echs1 Eci3 Eef1b2 Eef2 Egf Ehd1 Eps8l2 Ermard
Etfb Fads1 Fah Fahd2a Fbln5 Fbp1 Fbxw5 Fmo3 Fuom Gabarap Galm Galnt11 Gatm Gclc Gdi2 Gnb1 Gng13 Grhpr Gsr Haao Hadhb Hand1 Hao2 Hibadh Hnmt
Hpn Hsbp1 Hsd11b2 Hspe1 Iah1 Igfbp5 Ilk Itm2c Ivd Khk Krt7 Lactb2 Lamp1 Lamp2 Ldhb Ldhd LOC103690178 LOC302085 LOC690109 Lrpap1 Ltap1 Maf Mag Map3k12 Mcrip2
Mesd Mme Mpc1 Mpp1 Mrpl11 Mrpl15 Mrpl9 Mrps16 Msmo1 Msrb1 Napa Ncbp1 Ndrg1 Ndufa3 Ndufa5 Ndufb10 Ndufb7 Ndufb8 Ndufv2 Ninj1 Nit1 Nit2 Nlgn2 Nr1h2 Nr2f2
Nr2f6 Nrep Nudt4 Nxt1 Olfml1 Oplah P4hb Pah Palm2akap2 Paxx Pccb Pcsk7 Pdcd6ip Pdia3 Pdk2 Perp Pfdn1 Pgk1 Pgrmc1 Phb2 Plekhb2 Pllp Pmm2 Ppp2cb Ppp2r1b
Prdx2 Prlr Prodh2 Prph Prss8 Prxl2b Psat1 Psmb3 Psmd4 Psme4 Psph Pth2r Ptprj Pts Rab11b Rab29 Rab5if Ranbp1 Rbbp6 Retsat RGD1565889 Rhoc Rida Rnf19a Rnh1
Rpl10a Rpl12 Rpl29 Rpl39 Rps10 Rps17 Rps19 Rpsa RT1-Da S100a16 Samm50 Sat2 Scoc Sdhd Selenof Selenop Sephs2 Serf2 Sert1 Sesn1 Slc16a1 Slc22a1 Slc22a18 Slc22a5 Slc25a10
Slc27a2 Slc37a4 Slc3a1 Slc6a13 Slc6a18 Slc6a8 Slc7a9 Slco1a1 Slco1a8 Smad5 Smco4 Snrpb Snw1 Sod1 Sostdc1 Srrm1 Srrm2 Stmp1 Tbca Tceal9 Tff3 Thada Tm9sf2 Tmbim6 Tmed7
Tmem126a Tmem14c Tmem205 Tmem256 Tmem41a Tmt1a Tns1 Tpcn1 Tpm4 Tst Tuba1b Tubb4b Ubqln1 Ugp2 Uqcrh Vkorc1 Vps29 Wdfy1 Wwc2 Zfp36l2 Zfp451
